Organism: Homo sapiens
Source: Enrichr library LINCS L1000 Chem Pert
Set type: genes differentially expressed after treatment with a drug or compound
Resource: https://clue.io/

Up-regulated or higher (67):
- ACTC1 (actin alpha cardiac muscle 1)
- ADA (adenosine deaminase)
- AGR2 (anterior gradient 2, protein disulphide isomerase family member)
- AK4 (adenylate kinase 4)
- AKR1C3 (aldo-keto reductase family 1 member C3)
- AQP1 (aquaporin 1 (Colton blood group))
- CFB (complement factor B)
- CHEK2 (checkpoint kinase 2)
- CHGB (chromogranin B)
- CLDN10 (claudin 10)
- COL9A3 (collagen type IX alpha 3 chain)
- CRYAB (crystallin alpha B)
- CXCL8 (C-X-C motif chemokine ligand 8)
- DES (desmin)
- DOK5 (docking protein 5)
- EDNRB (endothelin receptor type B)
- EGR1 (early growth response 1)
- ENPP1 (ectonucleotide pyrophosphatase/phosphodiesterase 1)
- EPHA3 (EPH receptor A3)
- FLRT2 (fibronectin leucine rich transmembrane protein 2)
- FOSB (FosB proto-oncogene, AP-1 transcription factor subunit)
- GBP1 (guanylate binding protein 1)
- GNB5 (G protein subunit beta 5)
- GPC4 (glypican 4)
- GPM6A (glycoprotein M6A)
- HOXC6 (homeobox C6)
- IDO1 (indoleamine 2,3-dioxygenase 1)
- ITGA6 (integrin subunit alpha 6)
- ITM2A (integral membrane protein 2A)
- KCNJ16 (potassium inwardly rectifying channel subfamily J member 16)
- LAGE3 (L antigen family member 3)
- LTB (lymphotoxin beta)
- MAGED2 (MAGE family member D2)
- MAP1A (microtubule associated protein 1A)
- MATN2 (matrilin 2)
- MSN (moesin)
- MYBPC1 (myosin binding protein C1)
- MYO1B (myosin IB)
- NDNF (neuron derived neurotrophic factor)
- NEB (nebulin)
- NEFH (neurofilament heavy chain)
- NEFL (neurofilament light chain)
- NREP (neuronal regeneration related protein)
- NTS (neurotensin)
- OLFM1 (olfactomedin 1)
- PDZK1 (PDZ domain containing 1)
- PECAM1 (platelet and endothelial cell adhesion molecule 1)
- PIP (prolactin induced protein)
- PLPBP (pyridoxal phosphate binding protein)
- SEL1L3 (SEL1L family member 3)
- SELENOP (selenoprotein P)
- SEPTIN10 (septin 10)
- SERPINB1 (serpin family B member 1)
- SERPINE2 (serpin family E member 2)
- SKP1 (S-phase kinase associated protein 1)
- SLC39A8 (solute carrier family 39 member 8)
- SORD (sorbitol dehydrogenase)
- SST (somatostatin)
- SYNE2 (spectrin repeat containing nuclear envelope protein 2)
- THBS4 (thrombospondin 4)
- TNFSF10 (TNF superfamily member 10)
- TNFSF13 (TNF superfamily member 13)
- TNNC1 (troponin C1, slow skeletal and cardiac type)
- TOR1A (torsin family 1 member A)
- TRAK2 (trafficking kinesin protein 2)
- TSPAN13 (tetraspanin 13)
- VIM (vimentin)

Down-regulated or lower (78):
- WEE1 (WEE1 G2 checkpoint kinase)
- SERTAD2 (SERTA domain containing 2)
- TBPL1 (TATA-box binding protein like 1)
- SLC30A1 (solute carrier family 30 member 1)
- SAP30 (Sin3A associated protein 30)
- RYBP (RING1 and YY1 binding protein)
- USP6NL (USP6 N-terminal like)
- BAG5 (BAG cochaperone 5)
- SOX9 (SRY-box transcription factor 9)
- CALML5 (calmodulin like 5)
- RRS1 (regulator of ribosome synthesis 1)
- RNF139 (ring finger protein 139)
- TIPARP (TCDD inducible poly(ADP-ribose) polymerase)
- IRS2 (insulin receptor substrate 2)
- ZCCHC2 (zinc finger CCHC-type containing 2)
- TLE1 (TLE family member 1, transcriptional corepressor)
- CDC42EP4 (CDC42 effector protein 4)
- BAMBI (BMP and activin membrane bound inhibitor)
- HILPDA (hypoxia inducible lipid droplet associated)
- PPM1D (protein phosphatase, Mg2+/Mn2+ dependent 1D)
- RPP38 (ribonuclease P/MRP subunit p38)
- GATA3 (GATA binding protein 3)
- TOB1 (transducer of ERBB2, 1)
- SLC19A2 (solute carrier family 19 member 2)
- HERPUD1 (homocysteine inducible ER protein with ubiquitin like domain 1)
- WAC (WW domain containing adaptor with coiled-coil)
- CEBPB (CCAAT enhancer binding protein beta)
- FOXJ3 (forkhead box J3)
- IER5 (immediate early response 5)
- VPS37C (VPS37C subunit of ESCRT-I)
- CDC25A (cell division cycle 25A)
- ID1 (inhibitor of DNA binding 1)
- MTSS1 (MTSS I-BAR domain containing 1)
- TBX3 (T-box transcription factor 3)
- TBP (TATA-box binding protein)
- KAT6A (lysine acetyltransferase 6A)
- SLC38A2 (solute carrier family 38 member 2)
- IGHM (immunoglobulin heavy constant mu)
- CA12 (carbonic anhydrase 12)
- ADM (adrenomedullin)
- TAF4 (TATA-box binding protein associated factor 4)
- DNAJB1 (DnaJ heat shock protein family (Hsp40) member B1)
- CLP1 (cleavage factor polyribonucleotide kinase subunit 1)
- SPOCK1 (SPARC (osteonectin), cwcv and kazal like domains proteoglycan 1)
- CDKN1B (cyclin dependent kinase inhibitor 1B)
- HES1 (hes family bHLH transcription factor 1)
- GADD45A (growth arrest and DNA damage inducible alpha)
- MAT2A (methionine adenosyltransferase 2A)
- TFAP2C (transcription factor AP-2 gamma)
- ZMIZ1 (zinc finger MIZ-type containing 1)
- FBXL14 (F-box and leucine rich repeat protein 14)
- IGFBP5 (insulin like growth factor binding protein 5)
- DNAJB9 (DnaJ heat shock protein family (Hsp40) member B9)
- SLC6A14 (solute carrier family 6 member 14)
- DYRK1A (dual specificity tyrosine phosphorylation regulated kinase 1A)
- ARID4B (AT-rich interaction domain 4B)
- VEGFA (vascular endothelial growth factor A)
- SQLE (squalene epoxidase)
- SOX4 (SRY-box transcription factor 4)
- FRAT2 (FRAT regulator of Wnt signaling pathway 2)
- TSC22D2 (TSC22 domain family member 2)
- ISG20L2 (interferon stimulated exonuclease gene 20 like 2)
- AURKA (aurora kinase A)
- KRT23 (keratin 23)
- SMAD7 (SMAD family member 7)
- ZNF217 (zinc finger protein 217)
- MYC (MYC proto-oncogene, bHLH transcription factor)
- ZFP36L2 (ZFP36 like 2 zinc finger CCCH-type)
- TXNIP (thioredoxin interacting protein)
- BASP1 (brain abundant membrane attached signal protein 1)
- FBXO28 (F-box protein 28)
- DDIT4 (DNA damage inducible transcript 4)
- EIF5 (eukaryotic translation initiation factor 5)
- CDCA4 (cell division cycle associated 4)
- ID2 (inhibitor of DNA binding 2)
- IGL (immunoglobulin lambda locus)
- NET1 (neuroepithelial cell transforming 1)
- RSBN1 (round spermatid basic protein 1)

Set: LJP005 SKBR3 3H-WZ-3105-10
